# CRCGN008_HEPG2_24H:P13

Organism: Homo sapiens
Source: Harmonizome dataset Carcinogenome Chemical Perturbation Carcinogenicity Signatures
Set type: small molecule perturbation
Association: gene-small molecule perturbation associations by differential expression of gene following small molecule perturbation
Measurement: gene expression by L1000 assay

3,3'-dimethylbenzidine.2hcl 40.4 um perturbation at 24 h in HEPG2 (Carcinogenome)

Increased expression (42):
- LAGE3 (L antigen family member 3)
- CBR3 (carbonyl reductase 3)
- E2F2 (E2F transcription factor 2)
- ADRB2 (adrenoceptor beta 2)
- DYRK3 (dual specificity tyrosine phosphorylation regulated kinase 3)
- STIMATE (STIM activating enhancer)
- SMARCD2 (SWI/SNF related BAF chromatin remodeling complex subunit D2)
- CXCR4 (C-X-C motif chemokine receptor 4)
- CYCS (cytochrome c, somatic)
- LOC122526780 (uncharacterized LOC122526780)
- HYOU1 (hypoxia up-regulated 1)
- LPAR2 (lysophosphatidic acid receptor 2)
- NSDHL (NAD(P) dependent 3-beta-hydroxysteroid dehydrogenase NSDHL)
- ARID5B (AT-rich interaction domain 5B)
- CCNF (cyclin F)
- CREG1 (cellular repressor of E1A stimulated genes 1)
- CHEK2 (checkpoint kinase 2)
- ENTPD7 (ectonucleoside triphosphate diphosphohydrolase 7)
- CDC6 (cell division cycle 6)
- BPHL (biphenyl hydrolase like)
- GATA4 (GATA binding protein 4)
- RBM38 (RNA binding motif protein 38)
- CERS2 (ceramide synthase 2)
- KIAA0930 (KIAA0930)
- ABCB6 (ATP binding cassette subfamily B member 6 (LAN blood group))
- RNF208 (ring finger protein 208)
- ANO1 (anoctamin 1)
- TRAPPC2L (trafficking protein particle complex subunit 2L)
- THOP1 (thimet oligopeptidase 1)
- RPUSD2 (RNA pseudouridine synthase domain containing 2)
- UGDH (UDP-glucose 6-dehydrogenase)
- HMGB3 (high mobility group box 3)
- RPL10L (ribosomal protein L10 like)
- GSTZ1 (glutathione S-transferase zeta 1)
- TXNRD1 (thioredoxin reductase 1)
- NADSYN1 (NAD synthetase 1)
- LRRC8E (leucine rich repeat containing 8 VRAC subunit E)
- ZBED1 (zinc finger BED-type containing 1)
- IRX4 (iroquois homeobox 4)
- BRMS1L (BRMS1 like transcriptional repressor)
- CERS1 (ceramide synthase 1)
- GNA12 (G protein subunit alpha 12)

Decreased expression (33):
- LDHD (lactate dehydrogenase D)
- CCNB2 (cyclin B2)
- INPP1 (inositol polyphosphate-1-phosphatase)
- CNDP2 (carnosine dipeptidase 2)
- C2CD5 (C2 calcium dependent domain containing 5)
- DHRS7 (dehydrogenase/reductase 7)
- IARS2 (isoleucyl-tRNA synthetase 2, mitochondrial)
- HERPUD1 (homocysteine inducible ER protein with ubiquitin like domain 1)
- PCNA (proliferating cell nuclear antigen)
- RAI14 (retinoic acid induced 14)
- NGRN (neugrin, neurite outgrowth associated)
- HMGCS1 (3-hydroxy-3-methylglutaryl-CoA synthase 1)
- RALA (RAS like proto-oncogene A)
- RHEB (Ras homolog, mTORC1 binding)
- FGFR4 (fibroblast growth factor receptor 4)
- GNAS (GNAS complex locus)
- ZMIZ1 (zinc finger MIZ-type containing 1)
- PEG10 (paternally expressed 10)
- SUPV3L1 (Suv3 like RNA helicase)
- PVALB (parvalbumin)
- KLHL3 (kelch like family member 3)
- EFHD2 (EF-hand domain family member D2)
- NRIP1 (nuclear receptor interacting protein 1)
- ST6GALNAC2 (ST6 N-acetylgalactosaminide alpha-2,6-sialyltransferase 2)
- RPS6KA5 (ribosomal protein S6 kinase A5)
- IFT57 (intraflagellar transport 57)
- SCNN1B (sodium channel epithelial 1 subunit beta)
- GNB2 (G protein subunit beta 2)
- CDC25B (cell division cycle 25B)
- TNFSF12 (TNF superfamily member 12)
- CLIC5 (CLIC family member 5)
- GHITM (growth hormone inducible transmembrane protein)
- SH3GL2 (SH3 domain containing GRB2 like 2, endophilin A1)
